A549 TUCIDINOSTAT 1ΜM 24H
Homo sapiens, Enrichr library Sciplex Drug Perturbation Signatures 2025

Set type: genes differentially expressed after treatment with a drug or compound
Resource: https://jaspar.elixir.no/

Up-regulated or higher (499):
GANAB, SPTBN2, CNKSR3, WWOX, CDIPT, NCLN, ERRFI1, DOCK4, MARCHF6, AFF4, CNTNAP3, CA12, DHX57, EIF3I, ANXA4, RPL37, BCCIP, RRM2, MORC4, CD109, CINP, KIAA1671, FAM135A, BPTF, GORASP2,
EMP2, ECE1, ANKRD11, BRWD1, CCT7, ANTXR1, NRP2, COL5A2, OGDH, DGKG, ATP2C1, ATP5MC2, ID1, PITPNB, KPNA2, TBP, ANP32B, STRN3, GAPDH, MUC5AC, CNOT10, STK38, TUFM, DESI2, MYLK,
WASL, SMARCA1, G3BP1, PALS1, ANKRD27, SMAD3, RPS12, PGRMC2, SDHC, SDC1, ZCCHC2, NDUFA1, KMT2C, IGFBP4, APPBP2, ANO10, HNRNPC, TMBIM1, RSU1, TMPRSS4, MMP24, PLXNA2, CDC42, IST1, MYO18A,
FLNA, YWHAG, AMOTL1, WDR62, DDIAS, ALDH3A1, FNBP4, MPP3, ZFAND3, NAA25, ACADM, RPL7A, SUMO2, RPL38, MKI67, SLC35D4, ATF7IP2, ETV6, NIPSNAP1, BTBD2, KHSRP, MBNL1, ACTG1, IGF2BP2, PPP4R3A,
SEPTIN11, POU2F1, SCARB1, LRRC49, S100A6, GNB1, LARP1, NDFIP2, ATP6V1E1, SLC17A5, SAMD1, WWC1, SMIM44, ANXA2, TYW1B, NOSIP, MELK, ZC3H7A, NPM1, ATP8B1, SUPT5H, ARL6IP1, EEFSEC, MTDH, XPR1,
TXNDC17, FKBP3, TMEM37, TOP2A, TPX2, SEC23IP, SIL1, ATXN7L1, MICAL3, PACSIN2, HIBADH, FEZ2, GALNT14, SLC7A5, HUNK, HMGA2, MBTPS1, TMED10, PARD6B, MCFD2, DPYSL2, KRT18, FANCC, NONO, KTN1,
KIF11, MARVELD2, RUSC2, AP3B1, EXOC6B, BTN3A3, ACER3, NHERF1, ANAPC5, TMCO1, POLA2, RBBP6, VPS29, SERPINE1, POTEF, TMEM63B, TMEM127, YWHAE, ATP2A2, LMNA, USP8, FSTL3, MKNK2, HNRNPD, TGIF1,
MTREX, FADS2, RSBN1L, TNKS, NSD2, LGALS1, USP22, GFM2, TXLNG, PECR, ETHE1, S100A4, TCP1, ZNF574, HPRT1, TCERG1, GLS2, CREB3L2, TBC1D17, RNPS1, RPS6, AIG1, COX7A2, UBE2I, SLC71A2,
MCM4, EIF4B, IGSF1, ANAPC11, ELAVL1, TOR1AIP2, HEXIM1, UBE2D3, ITGB1, EIF4A3, DRAP1, HFE, TNFRSF10D, COX5A, NCBP3, NRDE2, BLVRB, AKR1C2, SLF2, CDC37, TRAP1, DIAPH1, EIF5B, WDR59, ERO1A,
SLC3A2, EFTUD2, UBA52, RRBP1, EFR3A, LRPAP1, RPL13A, TIMCC, CKAP4, LITAF, KLF10, KIAA0319L, RFWD3, NQO2, CSGALNACT1, CLU, GNPDA1, CBFB, TOP3A, GPS2, GSTP1, CACUL1, PHPT1, CCT3, IQCK,
UBE2D1, TNFRSF10A, RNF145, SEC11A, ADGRA3, AP2S1, ABL2, CRLS1, MZT2A, SNAPC5, SHC1, ALG8, ZSWIM6, TANC1, RPS8, MAST2, PDSS1, CREB1, KLHL9, KPNA3, DDB1, ZMYND8, FBL, KDELR1, SLC16A1,
EZH2, POLR2L, SFPQ, TRAPPC1, ZNF704, PON3, TTC21B, CHD1, PLD5, PI4KA, MYO9B, ARPC2, ATP5F1B, TBL1XR1, XRCC4, MFSD6, DCBLD2, TKT, UBE2S, OCIAD1, YWHAB, MAP7D2, MPRIP, FASTKD1, UGGT1,
PUM1, TFRC, COMMD10, UNC13A, ANKMY1, MOB1B, MAP3K20, HSPB1, NAA15, VPS35, BBX, GPAT3, CLPTM1, RPS2, LTAP1, ITGA3, WNT7B, SIVA1, MRPL12, NOL10, NSD1, AKAP12, PTMA, SSR2, CD46,
ATRX, DIAPH2, KCNK5, BRF1, EHD2, COASY, ADIPOR2, CTSA, GOLGA2, SEC13, TGOLN2, PGRMC1, AGR2, TIMM50, NFX1, CYBA, PDIA6, UPF2, HSPA1A, KNOP1, RBM20, SRSF4, GPX2, LAMA5, CSNK1G2,
ID3, RCAN2, USP47, NRG1, SNX29, TRIM44, FAT1, SIPA1L1, LMCD1, HSP90AB1, P4HB, EGFR, DNA2, DNMT1, FTL, PFN1, STARD4, TMEM41A, YME1L1, VCP, GCLM, RAB1A, SYNE2, TUBA1B, CANX,
RHOT1, HERPUD2, RPL32, TPM4, BSG, PKM, DHX29, ANXA1, NDUFA12, AK3, POLD2, ACTR2, EPAS1, CAMSAP2, ZBED4, TMX1, CANT1, DROSHA, RABEPK, RACK1, PSMC5, RTN4, RHOA, MAGT1, FNDC3B,
IPO9, PPP3CB, NF1, NFYC, GGH, GART, MYADM, CFH, KATNBL1, PRDM2, CELF1, FUCA2, SH3KBP1, ARPC3, FTH1, KRT81, ACADVL, VASP, PRRC2C, CENPB, TPI1, PTBP1, TUBB, CCAR1, SSH1,
UTRN, GOLIM4, COPB1, KRT7, TSPAN4, HSPA5, CCND1, RPS7, TRIM28, TMEM123, AKR1B10, SCAF11, EIF4G3, MYL6, PITPNC1, VPS54, NUDC, WAPL, UBB, TUBB4B, RPS3, ODF2L, DSTYK, PSMD4, ALDH1A1,
FAU, PSMA7, EP400, KIF3B, CPT1A, SGPP1, UBA2, MLEC, LRRC41, ACTN4, DCAF10, HMG20A, DNAJC10, CTNNA3, PPHLN1, PFKFB3, STK24, ITGAV, MTX2, KRT8, DFFA, AHNAK, FBXO38, BAZ2A, PDE4B,
POLK, HIVEP2, STMN1, DNAJC27, AFAP1, DAG1, PLOD1, NLN, PLAAT3, ARID4B, METTL8, DYNC1H1, ALDH3A2, IGBP1, NPTN, PROCR, HUWE1, MAML2, CMIP, MRPL41, PRKACB, LYN, RPL35, PIK3CB

Down-regulated or lower (500):
RAPH1, SHANK2, PLCB4, OLA1, POLR1A, OSBP, SMC4, RPS19, PRKRIP1, RFX3, RAB11FIP1, ALCAM, RNASE1, NR5A2, SEMA3C, MAP1B, PDE8A, MEGF9, DCP1A, ROCK1, TFPI, KANSL1, VPS13D, PTRH2, IQGAP1,
DLGAP5, AHCYL2, NRP1, SPAG9, ZNF609, EPN2, EXOC6, MAP2K4, PRC1, IRS2, DENND5B, TFDP2, MALT1, ETFA, RPL30, RNF213, PLA2G4A, DNAJC7, KYAT1, ARFGEF1, BFAR, SQSTM1, MED27, USP32, SUMF1,
SBF2, KIF2A, CCT6A, PDE7A, CTBP2, SAMD4B, AKAP13, PIP4K2A, TUBD1, MLXIP, KCMF1, GSK3B, QKI, EVA1C, TMOD3, PRKDC, TFF1, PUM2, TNPO3, IRF3, ECT2, POGZ, ACBD3, ASH1L, PPP6R3,
TBC1D8, NCOA3, MYH10, N4BP2L2, SYMPK, GCLC, TTC28, DOCK1, APTX, CYP4F3, GOLM1, SPATS2L, SETD2, THEM4, DENND1A, SPIDR, LMTK2, GCNT2, VPS13A, SREK1, PDE10A, LRP6, CYFIP1, EPS8, BIRC6,
TBX3, AUTS2, CKAP5, SRPK2, NUP155, GRB2, RPS5, GALNT15, NHSL1, PLCD3, SUCLG2, RPL7L1, CYB5B, ESYT2, STX8, LRRK2, MCU, CNNM1, BMPR2, LCLAT1, OGA, LGR4, TOP1, PPP4R1, PBX3,
TRA2A, EEIG1, SENP6, RHOF, PPM1H, H2AC6, AP1S3, KIF14, BAZ2B, EDF1, FER, ARHGAP24, ZBTB4, TNRC6B, ASXL1, ZNF644, DPH6, MAP7, SF3B3, NEBL, BRAF, ELMO1, GCNT3, PPA2, FHIT,
CEBPZ, YY1, VPS13C, MAP4K3, SFTPA2, CDC27, EGLN1, GDE1, HECW1, RALGAPA1, C5, KIDINS220, PSMD12, METTL15, KPNB1, NEDD9, MED15, PHACTR2, XPO1, FOSL1, ZC3H3, RALGAPB, SEL1L, CTSL, SLC7A11,
TRIP11, UBE2D2, ZBTB20, SPPL3, URI1, LRMDA, PPP4R3B, SH3RF1, KLHL5, JMJD1C, SLC38A2, CAVIN1, PHIP, GMDS, TACC1, ATAD2B, NRIP1, ACAP2, MLLT10, PTPRJ, RAB10, HDAC8, SUGP2, SSH2, MAGI3,
GLYR1, LARGE1, LGALS3BP, RNF43, DENND4C, SFMBT2, EYA4, PALLD, CEP290, EFCAB14, TRAF3, PSME4, ERC2, NFIB, DCAF6, MED13L, SYNJ2, PARK7, ZFHX3, BRIP1, PDE3A, GOLGB1, NCEH1, CTTN, SMYD2,
PDE6D, GPRC5A, CHKA, MBD5, ARHGEF28, BAZ1B, FTO, GPHN, SLC35F3, NPLOC4, PUM3, KDM4C, ARHGAP5, CFAP44, TPM3, ZNF652, ELF2, AGAP1, CNTNAP3B, DMWD, HEATR5A, SCN8A, ARHGAP17, HGD, REV3L,
MUC5B, STAT3, HIP1, RPS29, YWHAQ, TLN1, GTF2H1, LUC7L3, REPS1, INTS4, DSTN, DOCK8, PTGR1, GABPB1, TRIP12, TTC17, COG5, FARS2, TBC1D5, NFAT5, LRP8, PRPF8, RICTOR, ANKRD26, CCNI,
PTPRM, DIPK1A, PPIB, SNX14, THSD7A, PARD3, HERC1, TMEM230, AFDN, RHPN2, TASOR2, FAM107B, PARP4, MICU2, CDK12, TRIO, GPRIN3, EIF4EBP2, UBA6, SERINC1, FAM222B, P3H2, RPL6, MMADHC, GAA,
DYRK1A, BICRAL, SPG11, SRFBP1, SPTBN1, PCNX2, ABCC4, NLGN4Y, TJP1, THADA, SLTM, SIPA1L3, ARHGAP32, ZC3H18, RABGAP1L, TXN2, CNTN1, PM20D1, BICD1, DDX1, OPA3, APBB2, THRAP3, SYT1, CLIP2,
PRKAA1, CTSD, RBFOX3, NCOR1, COP1, R3HDM2, THSD4, IGF1R, UBE2H, LPGAT1, ABCC3, TP63, ABCC2, ITPR2, PHGDH, CTNNB1, EXOC4, R3HDM1, CPLX2, GPR39, PPP1R9A, TRIM37, CUX1, NRF1, MACROD2,
SKI, PEAK1, HEATR1, SLC67A1, YLPM1, APLP2, CAMK2D, PABPC1, NR3C1, FANCI, RORA, PKP4, USP36, PTGS2, SREBF2, ZBTB38, PDE4D, CACNA2D1, SEMA4B, PCCA, RPSA, DNAJC1, AVPI1, CFDP1, SIK3,
PON2, BCAS3, ARL15, GABRB3, PHF14, ZEB1, SCAPER, EHBP1, EXT1, CAMKMT, KMT5B, UBXN7, CXCL5, ZNF592, CDR2, COPS3, DDX55, GBE1, TMCC1, STAMBP, GPCPD1, SPATS2, EVI5, SMC6, AP1G1,
RNF216, FAF1, HIF1A, RNF38, HSF1, SRRM2, SH3PXD2A, ABL1, RAPGEF2, KNL1, SEPTIN6, PRTG, WIPF1, ADAM9, ZFC3H1, ERBIN, KLF5, RBM47, RBM39, AP2B1, EIF2AK2, UVRAG, SH3D19, ANP32A, GSR,
TXNRD1, KPNA1, TSC22D1, PPM1B, PELP1, TULP4, VRK3, ACIN1, TOGARAM1, NT5C2, NQO1, OSBPL10, PARN, SLC23A1, CDIN1, NSMAF, CLPX, IL18, HDLBP, ZZEF1, NPAS2, DGKD, PIK3C2A, RNF19A, TAF3,
MEIS3, TEAD1, FILIP1, DDI2, PTPRK, INSR, KIF13A, PCSK6, CHORDC1, TRIM56, NDUFAF2, ITGB5, AFG2A, MGME1, RPS14, AK1, ARHGEF2, SKIL, RLF, DOCK5, BMPR1B, RSF1, CLYBL, PPP2R5E, AGO2,
ASH2L, DIS3L2, PARD3B, MGST1, ANKRD16, AGFG1, LLGL2, SCN9A, FN1, CEMIP2, SLC22A3, ANKRD17, PACS1, FOXP1, TMEM131, LNPEP, CDC73, EIF3A, TOB2, SNX25, NUP133, CALM1, EFNA5, ZC3HAV1, TCF12
